GSE190384,GSE190386 0 V 4 FULVESTRANT HUMAN
Homo sapiens, Enrichr library RummaGEO DrugPerturbations 2025

Study: GSE190384, GSE190386
Set type: genes differentially expressed after treatment with a drug or compound
Resource: https://rummageo.com/

Up-regulated or higher (265):
AACS, ABCD4, ADPRS, AK2, ALYREF, ANGEL1, ANP32B, AP1S1, APAF1, APOLD1, ARHGEF19, ARL3, ARMH3, AS3MT, ASAP2, ASB6, ATP5ME, ATP5MG, ATP6V1E2, ATXN10, B4GALNT4, BAZ1B, BCDIN3D, BCL9L, BICDL1,
C1orf216, CAV2, CBX5, CCDC43, CCDC57, CCDC85B, CCDC85C, CCNK, CCZ1B, CDC42, CDC42EP4, CDC45, CDK11A, CEP76, CEP83, CFAP36, CHCHD4, CHMP1B, CITED4, CLSPN, CLU, CNNM2, COLGALT1, COPB1, COX6C,
CRBN, CREBL2, CTDNEP1, CTPS1, CYB5R3, DENR, DEPTOR, DGUOK, DNAJC4, DPEP2, EFEMP1, EGR3, EIF3L, EMP2, ESPL1, ETV5, EXO5, EXT1, FAM120A, FAM131A, FBRS, FBXO3, FCF1, FIS1, FKBP9,
FTL, GALNT1, GCLC, GIPC1, GREB1, GSTO1, GSTZ1, GTSE1, HDAC2, HIRIP3, HNRNPL, HOOK2, HSBP1, HSP90AA1, HSPA2, HSPBP1, IBTK, ID3, IER3IP1, IKBIP, INO80E, ITPK1, KATNAL2, KRABD2, KTN1,
LAPTM4B, LBHD1, LRP5, LSM10, LY6E, MCM6, MED11, MED6, MEMO1, METTL2B, MFAP2, MGP, MICOS10-NBL1, MNMIP1, MOCOS, MPST, MRPL13, MRPL37, MRPS15, MRPS35, MTFP1, MTIF2, NAE1, NAGK, NCOA3,
NDUFA9, NFS1, NFYC, NLK, NPPC, NTN1, NUCB1, NUDCD3, OGA, OGFR, OGG1, PABPC1, PABPC1L, PARD6G, PCCA, PCDHB11, PFKL, PGAM4, PKM, PMS2, PNO1, POLM, PPIA, PPIH, PPP4C,
PPRC1, PPT1, PRG2, PRKAB1, PRKCA, PRKDC, PRMT2, PRPF19, PRR11, PSD3, PSMB2, PSMD7, PTPRS, PUM1, RAB35, RAB40B, RAD21, RAD23B, RANBP1, RBCK1, RBIS, RBM33, RDH11, RERG, RFC4,
RHOBTB2, RHPN2, RLF, RNF13, RPL13A, RPL15, RPL30, RPL38, RPL4, RPL41, RPL7, RPS16, RPS17, RPS19, RPS27A, RPS29, RPS3, RSL24D1, SEC14L2, SEPTIN7, SF3A3, SH2B2, SH3D19, SHMT1, SIRAL2,
SIRT6, SLC12A9, SLC22A25, SLC25A19, SLC25A21, SLC61A1, SLX9, SMAD4, SMAP2, SMIM12, SMNDC1, SNRNP40, SNRNP70, SNRPF, SNX9, SP8, SSH1, SSPN, STAT3, STK40, TAOK2, TBC1D13, TBCD, TCEA1, TEAD1,
TFF1, THRAP3, TICAM1, TINCR, TK1, TKFC, TMBIM4, TMEM138, TMEM161A, TMEM200B, TMEM205, TMEM238, TMPO, TMSB10, TOMM34, TPCN2, TPD52L1, TRAPPC3, TVP23C-CDRT4, UBA2, UBE2J2, USP3, UTP23, VMA22, VPS8,
VRK1, WDR13, WSB1, XRCC3, YBX1, YKT6, YWHAQ, YY1, ZFP69, ZMPSTE24, ZNF362, ZNF593, ZNF638, ZNF689, ZNF768

Down-regulated or lower (196):
PPIE, MARCKSL1, PAICS, LRFN4, UBE4B, EIF4G3, SLC25A6, UBE2D2, NPM1, COPE, CNN2, BAG3, CTTN, IFI6, PUF60, CPSF1, ACIN1, CBFA2T3, HEATR6, MEGF6, PRR13, NUDT19, PREX1, MEX3D, RPS14,
WASHC1, TNPO1, MCM5, RAP1GAP, SELENON, RUSF1, ZNF668, PTAFR, SF3B2, PPP2R1A, TMBIM6, MACO1, GALE, SHANK2, HDLBP, RNF10, SCYL1, SEPTIN2, CD63, CANX, AIRIM, CUL1, ESR1, TTYH3, NIBAN2,
HSPD1, AKIRIN1, EXT2, RAB7A, AP1M2, TIAL1, TANC2, CPTP, BASP1, CSNK1A1, IQCE, NOL9, FOXM1, MLPH, CXXC5, TPRG1L, EEF1G, EIF4B, TNFRSF1A, MDH2, DDI2, SLC7A5, MIB2, DNALI1, SURF6,
ACTN1, CBX1, PYCR1, ARHGEF16, FBXO6, DHCR7, STK11, MAP3K6, MFN2, RACK1, XRCC5, PLEKHG5, FBRSL1, TCF7L1, KRT18, DDR1, LYPLA2, PSMC3, PTMS, AHDC1, SYTL1, KIF1B, SART1, AP3D1, KIF22,
GATA3, PGRMC1, EIF5AL1, UBE2Z, BRIP1, HNRNPAB, KPNB1, GNL2, FLNA, LRRC59, HMGXB3, CAPNS1, KAZN, CLDN4, HGH1, TUBA1B, FUCA1, LARP1, ZNF646, LRP10, EIF3G, KDM5C, ACTG1, UBE2M, OAZ1,
MAN1C1, ATP5F1B, RPS6KB1, ZFPM1, GPN2, TUFM, E2F2, RMND5B, MACROD1, MED22, PCBP2, STX12, SLC44A2, STX16, EYA3, KRT19, H3-3B, BCAS3, DPEP3, SLC9A1, RAB1B, GOT2, TMEM222, PIEZO1, ERRFI1,
RRM1, MUL1, NHP2, ESPN, SLC25A5, CLIC1, ELOA, YARS1, HUWE1, EIF4G2, FASN, LONP2, SFPQ, SNIP1, RERE, HSPA8, GAPDH, SEC61A1, ZNF436, ZDHHC18, KCNAB2, RRP36, GATAD2A, SLC25A39, TRIM28,
RPS5, LTBR, EPN3, RAN, GNAS, WASF2, HDAC1, HNRNPH1, RTL8C, TAPBP, PSMB3, PNPLA2, KHSRP, EMC8, DAND5, IGFBP2, G3BP1, MED13, SOX12, EI24, CYB561
